Gene set: DAPK3 knockdown 96h MCF7
Species: Homo sapiens
Database: Enrichr library L1000 Kinase and GPCR Perturbations
Set type: genes differentially expressed after knockdown, knockout, mutation or overexpression of the named gene
Resource: https://clue.io/

Up-regulated or higher (300):
TEX15, KCNS1, HP, NIPBL, RPL35A, FSCN2, TMPRSS11D, TFDP3, PARD6B, STT3A, DPY19L1, BTBD18, TDRD3, LHX2, ASNSD1, PKNOX2, N4BP3, PTCD2, FOXJ3, MAPKAPK5-AS1, LONRF3, CEBPZ, CLDN18, IKZF3, LOC100505870,
KRIT1, RBBP4, CYP2A7, AHI1, C8ORF60, CILK1, ZNF239, PRDM9, TBCA, KCNK1, ZNF589, RRAGB, PKP1, CAMP, SMIM7, PCDH17, NUP153, MARCHF7, SRSF6, CCIN, ARID5A, R3HCC1L, ATP6V0B, CNOT2, STXBP5L,
METRN, PIWIL2, NRF1, DBT, CXCR2, ACLY, EIF3L, PDCD6, SEC61G, SH3BP5, NIP7, HS6ST1, CHST5, SLCO1C1, MLH3, NR2C1, FAM215A, ASTN2, ZIC4, RFX1, WDR25, PYGM, SSTR3, HOXB1, NSA2,
FRMD4A, TRIM45, FUT4, PPCDC, LIMD1, MAP1LC3B, HACL2, BTRC, ZNF235, ATP4B, ZNF611, RPS2P45, UFSP2, TRIM48, SSR1, RNF167, SEC22B, FGF2, ADAM7, JADE1, LINC01711, SNRNP70, CSTA, PSMD4, PAFAH2,
PTENP1, ZCCHC2, RPL7, OR7C2, ID2, PFDN2, MAS1, KCNJ14, AKAP6, SH2B2, B3GALT1, CASP2, KIAA0087, KRT33A, ARHGEF6, CEP97, PLAC1, SCARB1, ARFGEF2, KRR1, MDFIC, FAM106A, UTS2, HERC2P3, PIDD1,
SORBS1, PTPRG, G6PC2, HBE1, ZC3H3, ARRB1, PSG9, RRP8, ZNF696, RPS14P3, AZGP1, DIAPH2-AS1, ELOVL5, CHERP, RARB, CCL2, PCDH12, B3GALT4, MDM2, ARHGAP12, NR2C2, CCDC170, NUDT9, GPD1, KIR2DL1,
UBE2K, ZNF287, BBS9, ZNF248, LOC647070, RRAD, RPL10L, PREB, SQOR, WAPL, FAM20B, PDHB, STX1A, HKDC1, FRMD8, PSMD9, EPS15L1, SLC1A2, OTUD4, RBP4, NOTCH1, ADTRP, IRF3, GNAI1, TRIL,
GOLGA8G, CFAP45, ZNF112, MYLK, MEGF8, RPL18, IFNA10, SMPX, HNRNPH3, PPID, PAX7, CNOT4, USH2A, BRD8, EEA1, GAD2, CAV2, PGF, H4C7, PDHX, SH3TC2, MAPT, KIR3DX1, PDE4C, NTRK3,
CFAP46, ADAM20, GADD45B, FAM174B, GRM4, HDC, ZNF767P, NNAT, AQP1, KLK11, GLG1, COX5B, TUBGCP4, ZFP36, KCND3, C2CD3, ADGRB2, GABRA2, XYLB, MAPK10, SEC16A, CLXN, KRT19P2, POU3F2, TWNK,
STAM2, B4GALNT1, DENND4C, PSG1, ODR4, GNL2, RPS9, IFT25, IKZF2, STRN4, KCNK15, NEK1, ENY2, VPS53, HEMK1, EDA, PRY, SH2D3C, LOC157562, CYP11B2, ST8SIA2, SRGAP3, KIR2DL2, COG2, SMAD5-AS1,
ROR2, TPO, HCG4, CLDN11, AKAP8, ADAM22, VWA7, LHCGR, CDADC1, TUB, ATG10, FN3K, EPHB1, CTAGE1, GPX5, RAE1, CHODL, PVT1, ESRRA, ENTREP2, KLHDC2, ZNF44, SCAND2P, HHIPL2, HYAL4,
PROP1, MUS81, OCLM, GBX1, LOC100131825, RAB9A, SYT12, RPL10, DNPH1, SLC7A11, SMR3A, ZNF460, HMGN5, DNAAF1, SND1, EZH1, FAM107A, POP4, MOB3B, RGSL1, NOL10, ESR2, RREB1, SIRT5, RBMS3

Down-regulated or lower (300):
ABCA7, ACTR2, ADAMTS7, ADAMTSL2, AGAP1, AKT1, ALPK3, AMACR, AMBP, ANGPTL2, AP3B2, AP3D1, AP5Z1, APBA3, APOBEC3C, AREL1, ARF5, ATP6V0A1, ATP8B3, BTBD2, BTN2A3P, C11orf24, C1QL1, C2CD5, CACFD1,
CAD, CAMKV, CAMTA1, CASR, CATSPERB, CBR1, CBX2, CCAR2, CCKBR, CCNI, CDC42BPB, CDKN2A-AS1, CFL1, CHAF1B, CHD8, CLN8, CLTC, COX10, COX11, CPLANE2, CPN1, CPT2, CRLF1, CROCC, CRYBB2,
CSDE1, CSN3, CSPG4, CTSZ, DCAF11, DDX43, DENND1C, DHRS12, DNAJC11, DNM1, DNMT3A, DSG1, E2F4, EEF1AKMT2, ELAC2, EMC3, EN2, ENTPD2, EPN1, EVPL, EXOC6B, EXOC7, EXOSC4, F12, F2,
FBXO21, FIS1, FKBP8, FNDC8, FSTL3, FUT6, GABRA6, GALR1, GDAP1L1, GJB1, GNA11, GOLPH3L, GP9, GPS2, GPT, GRIP1, GRK6, GSN-AS1, GTF3C5, GUCY2D, H2BC12, HAND2, HDLBP, HNF1A, HOXB9,
HSF4, IARS2, ICMT, IFNA16, IFNA2, IFNA4, ILK, IMPDH2, INPP5J, INTS15, JAK3, JPT2, KAT8, KCNB2, KCNK7, KCNQ4, KDM1A, KIDINS220, KIF1C, LBX1, LIMK1, LLGL1, LOXL2, LPA, LPAR2,
LRRC75B, MAGEB3, MAP3K14, MAP6D1, MAPK11, MAPRE2, MAST2, MBD3, MCF2L-AS1, MCPH1, MDH1, MED20, MEN1, MGA, MGAT2, MIF, MIR22HG, MIS12, MLL4, MON1B, MROH9, MTA1, MTHFR, MTMR4, MUC8,
MVD, MVK, MYCNOS, MYG1, MYOZ3, NCKIPSD, NCOR1, NECTIN1, NEUROG2, NFKBIA, NOL11, NPAS2, NPDC1, NSUN7, NT5DC2, NUBP2, NYX, OPRL1, OR3A2, OR5I1, OR7E19P, PCDHB17P, PCSK1N, PDCD1, PDE6G,
PDK2, PDX1, PIN1, PLA2G3, PLPPR2, PLXNC1, PML, PODXL2, POLR2D, POLR3F, POU2F2, POU3F1, POU3F3, PPARD, PPM1G, PPRC1, PRKAR1B, PRKCA, PRKCH, PRKRA, PRSS3, PRSS50, PSD4, PSEN1, PSMB9,
PTGS2, PTPN1, RAD54L2, RBM38, RC3H2, RGR, RIC3, RIMS3, RNF11, RNF208, RNF34, RPS6KA1, S1PR2, SARDH, SCFD1, SDAD1, SEPTIN8, SGK2, SH3GL1, SLC18A1, SLC18A3, SLC24A2, SLC26A3, SLC26A6, SLC37A4,
SLC6A2, SLC9A3, SLC9D1, SMYD5, SNTB2, SOAT2, SORBS3, SOWAHC, SPP1, SPTBN2, SPTLC1, SRF, SRM, STMN1, STX2, SYNJ2, SYNJ2BP, TAF5L, TAP1, TBC1D1, TBC1D13, TBL1Y, TCAP, TCEA1, TCL6,
TEAD1, TEX261, TFR2, THNSL1, TIMM9, TLE5, TLK1, TLK2, TMEM186, TMEM50A, TMOD3, TNFRSF4, TNS4, TOR1A, TP53TG5, TRDMT1, TRPC4AP, TSC2, TTC22, TTC4, TTPAL, TUBA1B, TUBB, TUBB3, TUBG1,
TWF2, TYRO3, UBXN7, UNC45A, VAV2, VENTXP1, WDR1, WDR4, WDR82, WRAP53, YEATS2, ZBTB33, ZBTB6, ZBTB7A, ZBTB7C, ZER1, ZFTA, ZFYVE21, ZNF205, ZNF234, ZNF268, ZNF556, ZNF771, ZSWIM8, ZZZ3
